# CPC014 A375 6H-s1122-10.0

Organism: Homo sapiens
Source: Enrichr library LINCS L1000 Chem Pert
Set type: genes differentially expressed after treatment with a drug or compound
Resource: https://clue.io/

Up-regulated or higher (73):
- ABCF2 (ATP binding cassette subfamily F member 2)
- ABR (ABR activator of RhoGEF and GTPase)
- ADAM17 (ADAM metallopeptidase domain 17)
- ADAP1 (ArfGAP with dual PH domains 1)
- AFF1 (ALF transcription elongation factor 1)
- ALDH3A1 (aldehyde dehydrogenase 3 family member A1)
- ALOX5AP (arachidonate 5-lipoxygenase activating protein)
- ANKRD12 (ankyrin repeat domain 12)
- ANXA2P2 (annexin A2 pseudogene 2)
- APMAP (adipocyte plasma membrane associated protein)
- APOE (apolipoprotein E)
- ARFGAP1 (ARF GTPase activating protein 1)
- ARHGAP33 (Rho GTPase activating protein 33)
- ARHGAP35 (Rho GTPase activating protein 35)
- ARHGEF6 (Rac/Cdc42 guanine nucleotide exchange factor 6)
- ATAD2 (ATPase family AAA domain containing 2)
- ATP6V0A1 (ATPase H+ transporting V0 subunit a1)
- ATXN2L (ataxin 2 like)
- BTF3 (basic transcription factor 3)
- CACNA1I (calcium voltage-gated channel subunit alpha1 I)
- CADM4 (cell adhesion molecule 4)
- CCND1 (cyclin D1)
- CCND2 (cyclin D2)
- CD81 (CD81 molecule)
- CD8B (CD8 subunit beta)
- CDC14B (cell division cycle 14B)
- CDKN2D (cyclin dependent kinase inhibitor 2D)
- CLN3 (CLN3 lysosomal/endosomal transmembrane protein, battenin)
- CMAS (cytidine monophosphate N-acetylneuraminic acid synthetase)
- CRYGB (crystallin gamma B)
- CRYGC (crystallin gamma C)
- DCAF11 (DDB1 and CUL4 associated factor 11)
- DOCK6 (dedicator of cytokinesis 6)
- DRD1 (dopamine receptor D1)
- EN1 (engrailed homeobox 1)
- ENPP1 (ectonucleotide pyrophosphatase/phosphodiesterase 1)
- EPHA3 (EPH receptor A3)
- FBXL12 (F-box and leucine rich repeat protein 12)
- FBXO11 (F-box protein 11)
- GABBR2 (gamma-aminobutyric acid type B receptor subunit 2)
- GLP2R (glucagon like peptide 2 receptor)
- GNAI3 (G protein subunit alpha i3)
- GPRASP3 (G protein-coupled receptor associated sorting protein family member 3)
- GRM5 (glutamate metabotropic receptor 5)
- HEMK1 (HemK methyltransferase 1, mitochondrial release factors N(5)-glutamine)
- HLA-DRA (major histocompatibility complex, class II, DR alpha)
- HLTF (helicase like transcription factor)
- HTR5A (5-hydroxytryptamine receptor 5A)
- ICAM3 (intercellular adhesion molecule 3)
- IGFBP1 (insulin like growth factor binding protein 1)
- IMPG1 (interphotoreceptor matrix proteoglycan 1)
- ITM2B (integral membrane protein 2B)
- KBTBD11 (kelch repeat and BTB domain containing 11)
- KIF18B (kinesin family member 18B)
- KLHL26 (kelch like family member 26)
- LYST (lysosomal trafficking regulator)
- MYOZ2 (myozenin 2)
- NABP1 (nucleic acid binding protein 1)
- NPEPL1 (aminopeptidase like 1)
- NPR2 (natriuretic peptide receptor 2)
- NPTN (neuroplastin)
- NRF1 (nuclear respiratory factor 1)
- OGFRL1 (opioid growth factor receptor like 1)
- OR10J1 (olfactory receptor family 10 subfamily J member 1)
- PROS1 (protein S)
- RAC2 (Rac family small GTPase 2)
- REEP4 (receptor accessory protein 4)
- RPA1 (replication protein A1)
- RREB1 (ras responsive element binding protein 1)
- SYTL2 (synaptotagmin like 2)
- TCP10L3 (t-complex 10 like 3 (pseudogene))
- TMEM230 (transmembrane protein 230)
- ZNF148 (zinc finger protein 148)

Down-regulated or lower (23):
ABCC8, ADCY2, ALX3, ANKRD10, CTBS, DDR1, DSG2, DYRK1B, GINS3, GLO1, IARS2, IFNA2, JADE2, L1CAM, MELK, RUVBL1, SH3BP5, STAT3, XK, XPNPEP1, ZNF821, ZNF83, ZNF862
